Organism: Mus musculus
Source: Enrichr library HDSigDB Mouse 2021
Set type: gene signatures collected for Huntington's disease research
Resource: https://www.hdinhd.org/

Genes (63):
Bdnf Grik1 Adcy1 Grik3 Grik2 Actg1 Itpr2 Calm3 Csk Stx1a Gabre Snap25 Gabra6 Gnaq Gabrg2 Prkar1b Prkar2b Ryr2 Gabrp Itpr3 Gabra2 Vamp2 Gabrb2 Gabrg1 Gabra4
Calm1 Plcb1 Cacna1e Prkar1a Adcy8 Prkar2a Grm1 Plcb3 Plcb2 Calm2 Src Rph3a Marcks Actb Gabrd Hcn1 Gabrq Ntrk2 Gabra3 Prkce Rims1 Rab3a Gabra5 Ryr3 Prkca
Itpr1 Gabrb1 Syt1 Cplx2 Plcg1 Grm5 Gabra1 Unc13a Gabrg3 Gabrb3 Prkacb Plcb4 Prkaca

Set: NMDA-independent Presynaptic Long-Term Potentiation In HD CHDI111
